Set: CPC016 ASC 24H-brefeldin a-10.0
Species: Homo sapiens
Database: Enrichr library LINCS L1000 Chem Pert
Set type: genes differentially expressed after treatment with a drug or compound
Resource: https://clue.io/

Up-regulated or higher (131):
MTMR7, IGHM, SLC3A2, DNMT3L, GAR1, CDHR1, ASRGL1, SLC27A3, OXA1L, EPOR, GRTP1, CEP68, PLSCR2, ARID1A, RNASEH2A, CNPPD1, POP5, AGGF1, RHOV, CTRB2, GTSE1, HAVCR1, GNAS, DTNA, CDADC1,
PODXL, HK1, FSCN1, AGL, COPS7A, CEP83, ASCC1, NUBP2, POLR3F, MAP2K2, GNL3L, DCLK1, RIGI, SLC38A7, NCR3, CST8, ECEL1, ITCH, SOD2, E2F2, SLC38A6, SLC22A1, GCFC2, MRPS2, SIKE1,
RFX1, GCAT, PAX8, MRPL19, IMPDH1, CHEK2, CCL25, UCP3, CDK5, DHRS2, CCP110, OXSR1, RPL31, ALDH7A1, IFNA2, ERLIN1, DAG1, HDGFL3, AKR1C2, CDH3, CENPN, MPC2, FNDC3B, EN1, CDK10,
SPN, HS2ST1, DMP1, SPINK2, CELSR3, C5, PRLH, CORIN, VAV3, PLXNB1, SPEN, SPATA6, EPN2, ARHGAP33, ACTN2, ELAC2, CHEK1, PPP2R5D, CROCC, CYP2J2, NUP160, ABRAXAS2, RFPL2, ADI1, TMEM39B,
RPS6, PPFIBP2, CBFA2T3, ABHD4, DTX3, ALMS1, MBOAT7, SMC1A, SRGN, PLXDC1, PCK2, CDK5R1, VEGFA, FBP2, PAPPA2, CPED1, KRT31, ACOT9, SRPK3, ERC2, CAV2, ATN1, NFE2L2, PPIA, PLXNA1,
SLC29A1, SLC30A10, EIF5A2, ATP2C1, ARHGEF15, STIMATE

Down-regulated or lower (225):
AAGAB, AASS, ABCC6, ABCC8, ABCE1, ABCF3, ABI2, ABL1, ACAA2, ADAM17, ADAR, ADRB2, ADRB3, AFF1, AHCYL2, AKAP10, AKAP17A, AKT1, AKT3, ALG12, ALOX5AP, AMACR, APC2, API5, APOC4,
APOE, AQP1, ASAP2, ASAP3, ASB4, ASGR2, ASH1L, ATF5, ATP5MJ, ATP6V0C, ATP6V0E1, ATP8B2, ATP9A, ATXN2, AURKA, AVEN, BAD, BAG4, BBIP1, BBS10, BCL6, BCLAF1, BFAR, BHLHE40, BLCAP,
BMP3, BRCA2, BUB1, C11orf71, C14orf93, C2orf68, C2orf72, CA4, CACNB1, CACTIN, CALY, CAPN10, CAPNS1, CAPRIN1, CASKIN2, CCDC30, CCDC59, CCL17, CCL18, CCL5, CCL8, CCNC, CD6, CD7, CD81,
CDC14B, CDC20, CDC27, CDK2, CDKN2D, CEP68, CEP85, CEP97, CHD7, CHRNA4, CHRNG, CIAPIN1, CIZ1, CLN3, CLTA, CLU, CNOT3, COIL, COL10A1, COL4A3, COPZ1, COPZ2, CPNE6, CR2, CSF2RA,
CTSE, CXXC1, DBP, DCAF8, DEFB1, DENR, DLEC1, DNAJC9, DRD1, DSP, EFR3B, EHMT1, EIF3K, ELAVL4, ELK4, EMC8, ENSA, EPM2A, EPS8, FAM149B1, FAM50A, FLJ42627, G3BP2, GABRR2, GBE1,
GFAP, GHR, GJB5, GLP2R, GMNN, GNAT1, GP2, GPATCH1, GPR88, GPX1, GRN, GSTM1, GTF3C2, H2AZ2, H4C4, HDAC6, HFE, HLA-DMA, HS6ST1, HTR5A, ICAM3, IDH3A, IFI44L, IFT81, IGFBP1,
IKBKE, IL16, IL17RC, IL1R1, IL27RA, ITGB3, KYAT3, LDLR, LINC00574, LINC01565, MAGEB2, MAPKBP1, MFSD1, MIA2, MPP3, MPZL1, MUC1, NALF2, NAXD, NGRN, NOTCH1, NPBWR2, NPHP4, NPRL2, NPRL3,
NR2F6, NRF1, NRSN2, NRTN, NTRK2, NUP133, OPRM1, P2RY14, P2RY2, PAK4, PCCB, PECR, PIGB, PMP22, PMPCA, PNLIPRP2, POLG2, POP4, PRCP, PRKACA, PSMG1, PSTPIP1, RAB27A, RARB, RBCK1,
RBM6, RNMT, RREB1, RRS1, SDHB, SH3BP5, SHC1, SIRT3, SKIC2, SLC5A6, SMNDC1, SOS2, SPP1, SRC, ST3GAL6, TADA3, TBC1D1, TBL1Y, TDRD3, TMEM94, UGT8, ULK2, WSB1, YKT6, ZC2HC1C
